Regulation of cytokine-independent growth in 32Dcl3, IL-3 withdrawal
Mus musculus, BioGRID ORCS

Genes with a positive LFC are genes whose loss conferred cytokine-independent growth. Genes with a negative LFC are genes whose loss conferred decreased growth in the absence of cytokine signal

Cells: 32Dcl3 (bone marrow cell line)
Setup: Cytokine depletion, 7 Days, IL-3 withdrawal
Phenotype: regulation of signal transduction phenotype
Library: CRISPRn ZRSR2 splicing target library (Abdel-Wahab, 2021) (CRISPRn, knockout, Cas9)
Format: Pool, phenotype screen
Genes scored: 50
Analysis: EdgeR
Study: Inoue D (2021), PMID 33846634

Hits (50):
- Pten (phosphatase and tensin homolog): Log2FC 6.62
- Lztr1 (leucine-zipper-like transcriptional regulator, 1): Log2FC 3.66
- Tm2d1 (TM2 domain containing 1): Log2FC 2.51
- Usp14 (ubiquitin specific peptidase 14): Log2FC 2.46
- Hnrnpm (heterogeneous nuclear ribonucleoprotein M): Log2FC 2.09
- Naa15 (N(alpha)-acetyltransferase 15, NatA auxiliary subunit): Log2FC 1.88
- Sbno2 (strawberry notch 2): Log2FC 1.74
- Ppp5c (protein phosphatase 5, catalytic subunit): Log2FC 1.42
- Cramp1 (cramped chromatin regulator 1): Log2FC 1.39
- Pcnx3 (pecanex homolog 3): Log2FC 1.25
- Akap8 (A kinase anchor protein 8): Log2FC 1.06
- Ezh2 (enhancer of zeste 2 polycomb repressive complex 2 subunit): Log2FC -1.15
- Xrcc5 (X-ray repair complementing 5): Log2FC -1.39
- Atpaf2 (ATP synthase mitochondrial F1 complex assembly factor 2): Log2FC -1.39
- Maea (macrophage erythroblast attacher): Log2FC -1.42
- Acad9 (acyl-Coenzyme A dehydrogenase family, member 9): Log2FC -1.43
- Gfus (GDP-L-fucose synthase): Log2FC -1.49
- Alg8 (ALG8 alpha-1,3-glucosyltransferase): Log2FC -1.5
- Adat2 (adenosine deaminase, tRNA-specific 2): Log2FC -1.53
- Ascc2 (activating signal cointegrator 1 complex subunit 2): Log2FC -1.54
- Sptlc1 (serine palmitoyltransferase, long chain base subunit 1): Log2FC -1.55
- Znhit1 (zinc finger, HIT domain containing 1): Log2FC -1.59
- Dpm1 (dolichyl-phosphate mannosyltransferase subunit 1, catalytic): Log2FC -1.59
- Tnpo1 (transportin 1): Log2FC -1.63
- Ctdnep1 (CTD nuclear envelope phosphatase 1): Log2FC -1.66
- Tmem208 (transmembrane protein 208): Log2FC -1.69
- Drap1 (DR1 associated protein 1): Log2FC -1.71
- Vps52 (VPS52 GARP complex subunit): Log2FC -1.8
- Exosc1 (exosome component 1): Log2FC -1.88
- Derl2 (Der1-like domain family, member 2): Log2FC -1.9
- Mcts1 (malignant T cell amplified sequence 1): Log2FC -1.9
- Polg2 (polymerase (DNA directed), gamma 2, accessory subunit): Log2FC -1.9
- Srsf10 (serine and arginine-rich splicing factor 10): Log2FC -1.95
- Stk11 (serine/threonine kinase 11): Log2FC -1.98
- Tra2b (transformer 2 beta): Log2FC -1.98
- Alg6 (ALG6 alpha-1,3-glucosyltransferase): Log2FC -2.07
- Xpo5 (exportin 5): Log2FC -2.09
- Umps (uridine monophosphate synthetase): Log2FC -2.15
- Dhx9 (DExH-box helicase 9): Log2FC -2.16
- Hars2 (histidyl-tRNA synthetase 2): Log2FC -2.19
- Zpr1 (ZPR1 zinc finger): Log2FC -2.2
- Ankrd49 (ankyrin repeat domain 49): Log2FC -2.25
- Rad51 (RAD51 recombinase): Log2FC -2.39
- Tmem41b (transmembrane protein 41B): Log2FC -2.48
- Pfdn5 (prefoldin 5): Log2FC -2.67
- Dis3 (DIS3 homolog, exosome endoribonuclease and 3'-5' exoribonuclease): Log2FC -3.01
- Med23 (mediator complex subunit 23): Log2FC -3.09
- Eif4e (eukaryotic translation initiation factor 4E): Log2FC -3.14
- Ssu72 (Ssu72 RNA polymerase II CTD phosphatase homolog (yeast)): Log2FC -3.22
- Efl1 (elongation factor like GTPase 1): Log2FC -3.24
